Organism: Homo sapiens
Source: Enrichr library LINCS L1000 Chem Pert
Set type: genes differentially expressed after treatment with a drug or compound
Resource: https://clue.io/

Up-regulated or higher (74):
ARHGAP19, EPB41L1, MAP2K2, CCL2, PEX11A, MEIS3P1, FERMT2, FOXC2, EXT1, CHIC2, INO80B, SRC, ADRA1A, NR4A1, MTMR7, MLEC, MTERF4, WASHC3, MPZL1, ARHGAP22, TRIB3, LOC100505650, KRT4, COCH, ZNF83,
NASP, PPIA, KDM5B, ZNF821, MT1G, LOC145678, DTX2, RENBP, MVB12B, TCP10L, DTNA, HAVCR1, SNHG20, SEC63, SPINK2, DEFB1, RHOV, TMEM144, SYTL2, ZKSCAN4, ENOPH1, ARID4B, AQP9, ESR1, PRKCI,
PTMA, SOD2, PTPN21, PACC1, UBR7, NBR1, HOMER2, ITIH3, NR4A2, GULP1, TANC2, SLC29A1, CDC16, ATRAID, RB1, CIRBP, SPDL1, PATJ, MAPRE3, PRR5, NSUN6, IL16, PLXNB2, NCR3

Down-regulated or lower (107):
ABCF3 ABLIM1 ACVR1 ADAM20 ADGRB1 ADIPOR2 ADRB3 ALDOA ALOX5AP AMPD2 AMT AMZ2 AP1S1 AP1S2 APMAP APOC4 ARHGAP25 ARHGAP35 ARHGEF3 ARRB2 ARTN ASAP3 ASGR2 ASMT ASPH
ATF4 ATG13 ATP6V0A2 ATP6V0E1 ATP7A ATP9B ATXN7L1 BABAM2 BAHD1 BASP1 BAX BFAR C14orf93 CALCB CAPRIN2 CCDC25 CCL18 CD1B CD33 CD8B CDC14B CGA CHKA CLCN7 CLEC1B
CNTNAP1 CPS1 DHRS12 DHRS9 DHX9 DOK4 DRD1 DSCR4 DSP ELAVL4 ELK1 ENPP1 ERG FAM163A FLJ42627 FUBP1 FUT1 FXR1 FZD1 GHR GUK1 H2BC8 HAO1 HCG4 HCG4B
HLA-DRA HLF HMOX2 HNRNPL IFNA2 IGFBP1 LAMA3 LOC644450 MAPKBP1 MNAT1 NALF2 NPRL2 NR2F6 PLS1 PMPCA PNLIPRP2 PPIG PRKACA RARB RETREG2 SATB1 SDHAF3 SGCB SKIC2 ST3GAL6
TCERG1 TMEM230 TSPAN4 ZNF783 ZNF79 ZNHIT2 ZNHIT6

Gene set: CPC014 ASC 24H-uzi/1930680-10.0
